Organism: Mus musculus
Source: Enrichr library TF-LOF Expression from GEO (part 1 of 2)
Set type: genes differentially expressed after knockdown, knockout, mutation or overexpression of the named gene
Resource: http://www.ncbi.nlm.nih.gov/geo/

Up-regulated or higher (2678):
Lnpep, Tom1, Map2k2, Fhit, Lgalsl, Muc5ac, Micu2, Pwp1, Tmem150c, Herc6, OS02G0196300, Hivep3, Dgkz, Actn2, Ankrd7, Mcm5, YCBU, Igf2r, Ado, CG30459, Rpl5, Zmym4, Gnas, Rbm33, R3hdml,
OS05G0419200, Akap7, Cenpe, OS02G0184500, Hs6st1, Pou2af2, Fam177a, Wnt7a, AN5567.2, Xrcc3, Pmpcb, Adcy2, Nr1h3, Atp11a, SERPINA1, Oscp1, Zfp9, SSR3341, Dera, Kmt5b, Pde6a, Scyl1, Rere, Huwe1, 2210418O10Rik,
FLJ42117, Pcsk7, Slc45a4, Ptger3, Anxa4, VCY, Chmp2b, OS07G0677300, Hoxc6, Pmepa1, Ca9, Arl16, Ndufs4, Cybrd1, FLJ33534, Or4l1, Kcnmb1, OS08G0535400, Katnip, Lbx1, Cyb5r4, Ipmk, AI413782, Creb3l3, Hnrnpk,
Tnxb, Ctnna1, Slc2a6, Plin3, Styx, Ebag9, Synj2, OS09G0103700, Rab33b, Mboat7, Tex15, LOC728288, LOC348926, Galnt15, Qsox1, Mtg2, Dennd5a, SFRS2B, Cbln2, Slc6a15, CRYBB2P1, Snap47, Smc1b, C80581, YAII,
Bub1b, LOC100362849, C2ORF37, Arl4a, 4930519G04Rik, Kbtbd12, Hemk1, Ube2nl, Polr2g, Eme2, Sox6, Msh2, Dnai4, Cyp27b1, Bdh1, Olig1, Pals2, Tlr4, Kcns3, Igkv4-72, LOC400099, Qki, Ciao1, Tbcb, Mat2b,
Or1e1, Tcf7, Rgs10, B230208H11Rik, 2510017J16Rik, Sele, ADAM20P1, Crhr1, Lgi2, Ncapg2, Arrb2, Ermard, Cops3, H3c7, Prpf40a, Acp1, Ccdc127, Or5b97, Col4a5, Pltp, Pdpn, Ggps1, RGD1562702_PREDICTED, Phtf1, MGC114529,
Ddx18, LOC100506157, CES3, 4921516A02Rik, Rrp8, YKL023W, Nsun4, 2610037D02Rik, Mospd4, YKGJ, Pnp, Rbm18, Gorasp2, Ppp1r12a, OS11G0603000, SLC22A9, Plcb3, Smc4, Gng13, GM19831, Tor2a, Ltv1, LOC100504834, Zer1, Nol4,
Prdx2, OS01G0209200, Marchf1, Higd1a, Mpp4, Rps14, Nos1, Znrf1, Atp8b1, CXORF40B, Gnaq, Trit1, Or10aa1, Abi3, LOC400794, Ckap2l, Atp6v0e, GM2701, Myl7, Krtap3-3, Asz1, OS03G0368900, Rubcn, Tsc22d4, Taf6l,
Lgals3, YGEP, Rala, Chid1, OS02G0246600, Ccl5, Samd11, Mta1, Mthfd2, Pdpr, Aif1, LOC100130458, AI449595, Fam220a, Kif3a, Sft2d2, UGT2B7, Rdx, Fstl1, Dock8, ZNF81, Neu2, Ndufaf5, Znfx1, Trim15,
Fcer1a, Star, Trp53inp2, Lhx2, 0610005C13Rik, Or8h9, Hspa4l, Taf4b, Pms1, Spata24, OS09G0510500, HIST1H2BD, Prl8a1, Hdlbp, Uaca, Cpq, Glt28d2, Eef1g, Tbc1d16, Nhej1, Gpr107, Dhrs9, Cdkn1c, LOC100506125, Cbln1,
Spin1, SSL2, Dsn1, Or5ac25, Snx4, C1ORF183, Abhd13, Zfp606, Prkag2, Erg, Clk3, Zdhhc17, Hprt1, Med28, Fmnl3, Ighg, Itih2, Npm3, Fam227a, LP_3575, Hgsnat, Myo1d, Creb3, Kif22, Pfdn1,
Eif1ax, Zfp608, Kcnj14, Hey2, Irf2bpl, Coq10b, Ccdc66, Sh3rf1, Wiz, Prss23, Cyp1a1, Picalm, Zfp711, Ankle1, Pcsk1n, Pik3r4, Ube2j2, Neurod2, Pde12, Nme4, Orc3, Cacna1d, Chrna9, CG4169, Rhobtb2,
Dazap1, Cx3cl1, Pdap1, Ednra, 5830462P14Rik, Msc, Smarcc2, OS01G0908800, Krtap16-1, Eps8, Adpgk, OS01G0362100, S1pr1, Ttc7, C14ORF143, Or10h1, Il6ra, Fahd1, Ebf1, Sat2, Gucy1b2, Slco4a1, Tpd52, Cnih1, OS06G0530700,
Mettl17, Apool, Acbd6, Zmiz2, Il1r2, Sik2, Rps15a, Adgre1, C1ORF131, Zfp365, Iah1, Iqgap2, Ccnk, Prl, CYCSP51, Cntln, Tmem121, Maz, KIAA1618, C1ORF97, Got2, Usp15, Aunip, Slc71a2, Agr2,
YICO, Trim25, Sesn3, Camta1, Pten, Pradc1, Exo5, Fbh1, Apobec1, 2900086B20Rik, Slc38a9, CG13539, Cmtm4, Sema3g, Srpk1, Adam8, Pdzrn3, Fgfbp1, Mrps31, Ltb4r1, Efcab14, Scfd1, Glb1, Acox1, Glp1r,
Mia3, Nasp, Cep41, Hsp90aa1, Slx4ip, Kdsr, Atl1, Fuca1, Zfp109, Rnase4, Thop1, Pik3r2, Mrpl3, Ktn1, Pdss2, Ldaf1, Abhd18, Sgcd, Rxrb, OLR331, Exoc2, Rwdd1, Smc3, Eef1a1, Ptgr1,
C11ORF24, Snrp1c-ps2, Ccdc47, Zfp712, RGD1308143, Ing4, CG9611, Tnik, Ube2m, Nup188, C17ORF37, C1qtnf5, Pttg1, Kiz, Tas2r136, Mtch1, Dnajb4, Klhl25, ZNF282, LOC145663, Krt15, Rab2a, Batf2, Mnat1, Idi2,
RGD1562727_PREDICTED, Eloc, Pxmp2, Angptl2, Pitpnc1, Sdhc, Adgrf5, Usp39, Tomm34, Platr4, Frk, Stap1, Eif4g3, Crnn, Cmtm7, Pacrg, Leprot, RBCR, Rpa2, Slc26a7, TMEM187, Rrm2b, DKFZP547J0410, Pcif1, Mcm7,
Il9r, Srrd, Arl3, LOC728860, CG30487, Mlec, Sart3, Rab6a, CCL16, Trabd2b, CML3, Stx7, Atg16l1, AU021169, D930030F02Rik, Clcn7, STY3496, BIF, Sox1, Isg15, LCE2B, Bod1, Krt86, Yars2, Zfp467,
Nrf1, Gfod2, Ifnar1, Tmem185a, Mcur1, Slc7a13, Chd6, Psmc4, Gpc3, Naa30, Fkbp3, ZNF223, Lyn, B3GNT1, Plekhf2, Cald1, Ccdc126, Mageb3, 9930004E17Rik, Necab2, Med26, TSF3, CYP2A3A, Pcyox1, Rrm1,
Spata4, Ptp4a2, Cds2, CG14507, Evi5, Ano5, MUKE, Pknox1, Alox5ap, Rps25, Gm7056, Cldn7, Dus2, REC104, CHOQ, Pcnt, Ssrp1, Donson, Pklr, Jpt2, Mthfd1l, Cr2, Crtc3, Dnaja3, Grk2,
Nol6, Vamp3, Hsp90ab1, Dtnbp1, Smad5, Mybbp1a, Tsn, Gabarapl2, Phf1, 4930469B13Rik, Ifna6, Zwilch, Hmgcl, Nutf2, Fam32a, Ggh, L, Dido1, 1700109H08Rik, D630022N01Rik, Sephs1, Slc35a1, Nt5m, Aimp1, B4galt1,
Rspry1, Lipa, Il2, Sf3b2, Mki67, Gemin5, Sdf4, Htra3, LCE2C, Dis3l, 4930473D10Rik, D16Ertd472e, Vcam1, NARG, Reep1, Slco4c1, SHG1, RGD1310852, Tet2, Diaph3, Brpf1, Pik3r3, Mpc1, Myh10, Cd2,
Sde2, Thumpd1, Emb, Eed, C20ORF96, OS09G0267600, Zbtb41, Sec24b, Srrm1, Klf3, Ppp1r11, Cxcr6, Ncald, Idi1, Oas3, Tbrg1, Ubtf, Pof1b, Dpysl5, Glod4, Vamp8, Tob1, Cdh11, Agap1, Xpr1,
Cda, Ppp1r9b, Elovl6, Tmem230, Dpp8, Map3k10, Per2, Cd99l2, Ca2, Lmo4, Cachd1, FCY1, Cdc42bpg, Mfrp, LP_0245, Cript, Mir124a-1hg, Fnta, Clip1, Or6c2b, Actr1b, Thoc6, Ss18l2, Ptprz1, Tgfb1,
Mrpl52, Idh1, Ccdc50, Ganc, Rpn1, OS08G0483200, Mtf2, Mink1, Fam131a, ZNF211, Ube4b, CG17360, Slxl1, Dbr1, Slc33a2, Cd48, Slk, Casd1, Ist1, Ccnd2, Ndufs6, Phf21a, Sct, LOC384106, C20ORF175,
Serpinb9, Rpl39, Scarna3b, Gfra3, Ebf4, Plekhg2, Itln1, Nhlrc2, Il27ra, Kcnt2, ACCB2, Nkx2-4, C1ORF121, Serpine1, 4833439L19Rik, Spata20, Scamp2, 4930519H02Rik, Tie1, Vps36, C20ORF119, Tm6sf1, Aqp8, Vwa5a, YAAX,
Mat2a, Mmp12, Mme, Yipf2, Pde4b, Lhx1, Ints1, Rilpl2, Ppie, Rhbg, Niban3, Kif21b, Clip3, Fxr1, Fnbp4, Dhfr, Zfp709, Rbm38, Zfp444, Pfas, Zbtb42, Tmeff2, Or7e170, Mapk8, Mlc1, Cox10,
Snrpc, Or11l3, Xrcc1, Bcl2l2, Hmgn2-ps1, Kifc1, GM20335, Usp30, Mrm2, Spef2, Smad4, Smg6, Ncs1, Ltbp1, Hexim2, Kcnh8, Efna4, Sgk1, Atf6, LHFP, Gorab, Psmb3, Rps27l, Dpy19l1, Spon2,
A330053N03Rik, Xpo5, 6030458C11Rik, Lyg2, CG10166, Zbtb24, 6030499A19RIK, Atp9b, Rabggta, Hdac2, 1700066B17Rik, Ankrd26, GOLGA6A, Syt5, NAT5, 4930434J06Rik, Rps6ka5, Btbd17, Rbm5, SLC2A4RG, Plaat5, Fancl, Ano3, Ercc1, Elf3,
Tm4sf1, Rsad2, Dynll1, Zfand3, Pold2, Stip1, Itch, Pcgf1, Spag1, Chp1, CG1789, Fam171a1, Ramp1, Cep72, Otof, RECF, Aldh3b2, LP_3430, Slc6a11, Desi1, Galnt14, App, Myb, Gsr, Abat,
Slc25a18, Ddx59, Washc2, Cd70, Afap1, Slc2a9, Lgi3, Zfp777, Tbc1d8b, Col1a2, Dclre1a, Prl2a1, Rarb, Krtap21-1, Klhl5, Trappc6a, Tubb4a, Hrh3, Ubxn2b, Polr1e, E4f1, Galk2, Pigk, Pef1, Trim34a,
Spry1, Txndc9, Scube3, Lrrc3, Tcof1, Etv3, Emd, Apobec2, Ston1, LOC400986, Rab3gap2, Fhdc1, Tshz1, Ppan, Six1, Timp1, Klk10, Slc41a3, Rwdd4a, Eif2s3x, Gpx3, Prmt6, TATB, Nbn, Zfyve26,
Xtbd1, Tapt1, 1700048J15Rik, Calm2, Tle2, Tafa4, Vcan, Fam168b, Galnt4, Pdp1, Cib1, OLR826, Col4a1, Tbx1, CG30284, Fabp7, Ap3m2, CG6613, Sox13, Setd2, Urad, 5033415L01Rik, Hyal2, Grb2, Sppl2b,
Aqp3, C9ORF140, Mindy2, Sycp2, Sigmar1, Cep68, Htt, Adss1, EIF3IP1, RGD1310429, Poli, Prodh2, Eif4b, 4921523P09Rik, Trim13, Postn, Bco2, LOC100506365, Serpinf2, Areg, Extl2, Hmgcs1, Cct2, Pard6g, Cd82,
RGD1566136, Gsta3, Iglv1, Cyp7a1, Rnaset2b, Dusp18, Fgf5, Fscn3, Cckar, Iqcf3, Hps3, Homer3, Dpt, Pax7, Celf2, Ccl17, Mcee, Ambra1, Ctdspl2, Esrrb, Ahi1, Zdhhc9, 1700087M22Rik, Fads1, Krt71,
Zyg11b, Trh, C12ORF62, Rrad, STON1-GTF2A1L, Amotl1, Aplp2, Cyp4x1, Saa4, 2900026A02Rik, B3galnt2, HLA-C, Slc38a1, Fgb, Ubr1, Exosc6, C86544, Ppp3cc, Ube2u, Mrpl51, Naca, Aaas, Suv39h1, CTSL2, Tnfrsf25,
H2ac12, Bhmt2, Or6c217, Rpap1, Gtf2i, Cd300ld3, Tex261, Defa-rs4, Ipo8, Cul3, Rtn3, Bpifa3, Xpnpep3, FAM12B, Trpm7, OR1D4, D030028M11Rik, Gzmc, Pik3cg, Tpbpb, OLR232, Strn4, Tubg2, KIAA2018, ZNF599,
Nppa, Neil1, Zfhx3, Yipf4, Tmem134, Kcna4, Rb1, Plod3, Strbp, IL1F9, Cpsf2, Slc5a2, Mcub, BC003885, Id3, GDAP4, Prlr, ZNF383, Smc1a, Rabgap1l, Azin1, Nmur2, Fn3k, OS03G0183000, Trpc4ap,
Samd8, Flywch1, Ppara, Lmln, Zfp472, Ddx11, Bpifc, Polr2h, Kras, GM20021, Aco1, Cog1, Mxd3, Gtf2e2, Atf5, Smndc1, Mylpf, Carhsp1, Capn13, Atp1a4, Abca5, Vcl, Numb, Chil5, Ly6h,
SERPINB3, Ccn1, ADH1A, Med20, Vmn1r54, Ywhag, Slc25a54, ZNF71, Card10, Prelid3b, Hras, Nfkbil1, Polg2, 2610528J11Rik, Bcap29, Slc51b, Sar1b, Arhgef7, Rfc5, Bscl2, Sfrp4, Bgn, AA409016, Plekhb1, N28178,
Zdhhc6, Ttbk2, Src, Ddx3y, LOC432699, Myo10, CG7770, Zcchc10, Polr3f, Gabbr1, Ankrd44, Entpd7, FLJ42627, Prkar1a, Tsc2, Vgll4, Galnt13, HLA-B, Paip2, Pigm, Acaa1a, Tyk2, Ebp, Sdf2, Clec5a,
RGD1307071_PREDICTED, Zfp212, Pla2r1, Fabp4, Cpne1, Chd9, Tex101, OS03G0254700, Abl1, TBPA, C10ORF137, Zdhhc3, Nanos1, Phospho2, Polr2b, Nfatc1, Snora62, Cfap210, Gm11627, Cmah, Naa35, 4931403M11Rik, Cdh2, Dscc1, Pla2g12a,
Slco3a1, Rps28, Sytl2, Tcfl5, Tgfbr2, Mynn, Foxa1, Tusc2, Ssr3, Cox19, Pla2g15, Prim2, Dnajb11, Gjd2os, GM1409, Zfyve9, Cldn13, Arhgdig, Kcnj10, Prl3b1, Tut1, Rpl10, Itfg1, Il18, Slc25a37,
Krtap2-4, Sertad1, Slc25a40, Plaa, Babam1, Srp72, Sfr1, Ttl, Rc3h2, Smtn, CG4911, Il6, GLYATL2, Cep112, Mob3a, Plekhb2, Fibp, Aasdhppt, Hspa1a, Or10a5, Rab17, Hrct1, Vkorc1l1, Nedd8, Rapgef5,
HLA-DOA, Cap2, Foxe1, Dip2a, Ube2c, Grm6, Cct8, OS01G0783500, Casp7, Sh2b3, Ubr4, Dab2ip, Cyp2c29, Riiad1, Npnt, Vhl, Elavl3, Rufy2, B4galt6, Mrln, A1cf, Svil, Supv3l1, Ncf2, ZNF280B,
P2rx1, Tpm2, Slc3a1, Stradb, Camk1d, C1ORF115, Ccdc78, Lrpap1, Elavl4, Secisbp2, Fitm2, Klhdc8b, Srebf2, Hif1a, H19, KIAA0831, Grk3, Mmp21, Slc18a2, Rnf112, Tmem242, Mrps26, Smad7, Lgi1, OS05G0208000,
Cenatac, Msln, Ssty2, Fnbp1l, Serf1, Tubgcp2, Plk1, OS03G0269400, Or5k15, Cstf3, Cntnap2, Nudt16l1, Smc6, Rnf216, PRO0471, Mlf1, Gtpbp3, Slc45a2, RIPALPHA, Foxj1, Ostc, Opalin, Dtx3, Rmdn1, Selenot,
A130014H13Rik, Bltp3b, CG31530, Sncaip, Sorbs1, Ssna1, Tceanc2, Fbxl9, BC034090, Ly75, Cdkn1a, Eef1d, Nupr2, Fam234a, Malsu1, Pnn, Zfp706, Rasl11a, Katnb1, Zfp101, Mst1r, RTP4_PREDICTED, Mpped2, Sox17, Lpp,
Htr2a, Ca5b, Ndnf, Daam1, ZNF225, LOC284454, Crhr2, Ptpra, Ppp2r3c, VN1R4, Adm, Clpx, SNORD10, Cst6, AI462493, Prr32, Meaf6, Phka1, Pbx1, Trmt1l, Angptl1, Zfp160, Arid4b, Zpr1, Baiap2,
Siae, Kctd9, H2az1, Ccdc70, Rfc2, Tnfrsf1a, Matr3, Tmed4, Sf3b3, Gata2, Ddc, Rpap2, Gsx1, Fgl2, Gria2, Tfg, Moap1, Gpm6a, Tm4sf4, Atp8b4, Prps2, Cited1, Mllt3, DJ, Lmf2,
Nifk, Fat1, Atp6v0a4, Fbxw7, Pck2, Rnf182, Flt3, Rims2, Aldh1a3, Pbrm1, Vav3, Larp4b, RGD1559891, Atp6v1g3, LOC283710, Anapc2, Ebf3, Scnm1, Evc, Myh7, Ulbp3, Invs, Anxa5, Upf1, Zfp641,
Ppp6r3, Cxadr, Lrrc8a, Crem, FLJ22536, FLJ45055, Nup153, Utp23, Drd2, Chmp1b2, Serpina3n, Nrl, Klhl11, Uap1, Psd, Tacr1, PSH1, Gpr31c, Slpi, Smn1, Tspyl5, Cbx7, Lemd2, Med11, Akap10,
C6ORF108, Abi3bp, BC016423, Egfl8, Snrnp25, Prg3, OS12G0596800, Crppa, Stt3b, Fignl1, Adamts10, Nudt18, Accsl, Ubc, Rad54b, Arrdc1, Fbxl18, Ckmt1, Cenph, Itga5, Cdx1, Rps19, Prkcb, Mcts1, Csde1,
CES2, KIAA1908, Aspscr1, Aldh16a1, Sh3bp2, Unc45b, Ranbp9, Tecta, Adrb1, Rdh16, Prb3-ps, Glg1, Pdk3, Prkdc, Ptpn11, Csnk2a2, Prg4, Zkscan1, ADSS, Fbxo46, Zfp524, Cthrc1, Krt18, Mllt10, Mad2l2,
LOC100039191, Znf41-ps, STY3404, LILRB3L, Celsr2, JON99FII, LIVJ, AN1251.2, Tinagl1, Nsdhl, Lasp1, Timm23, Cdca2, Spag6, Rfx7, Mcm10, Shld2, Wdtc1, Slc25a16, YKGK, Slc44a2, Adam2, Zdhhc8, Sdad1, Pabpn1,
Atp2b1, Rin3, Gpalpp1, Ihh, Prcp, Kat2b, Slc25a25, Nus1, Spice1, Sacs, BC023814, Cop1, Tia1, LOC665506, Drosha, Pkib, Gart, Fbxo48, CLECL1, Hpcal1, Gpr108, Kdm3a, Farsa, Kcnh4, Smu1,
St6gal1, Tmem126b, Espn, Csmd1, Akr1c19, Bcl2l12, Bcas3, Ppm1a, Sstr5, C9ORF95, Mecp2, Fzd7, Timm13, Hypk, Gjc3, st, OPPC, Abcb10, Ltb4r2, Vav2, Rps12, Got1, Fmo5, Psma3, Itpripl2,
Pnpla6, DOA, Gtpbp2, Gss, Ap2a2, Dph7, Crtc2, CSGE, Rab30, Efl1, Cxxc1, Ifi27, Vmn1r232, Tmem154, OS05G0500500, Cul4a, Tmem39a, Gng7, OS01G0918100, Nsa2-ps1, Dnajb1, Fmr1, Fam135a, Lnx1, Arhgap29,
Oprl1, B230217C12Rik, Sdc3, Mmgt1, Stk35, C79015, Tnf, Mrps28, Tns1, Dsc2, Rapgef2, C1ORF50, Asb8, Jund, Agtr1b, Adamts19, Rasa4, Arhgef12, Irak4, Incenp, Kcnh2, TSPY1, Ephx1, Tmed10, Itgb1,
Ubb, L3mbtl4, Cpne9, Golga7, Mrpl28, Chd3, Sh3d19, Fgd3, Vti1a, Zfp945, Slc72a1, FLJ23185, Ubac2, Kpna4, C4a, 1700065D16Rik, DAPF, Armcx4, Hvcn1, Nup43, C20ORF27, Prss56, Dlx3, Erbb4, Map3k7,
S100a1, Slc22a6, Rb1cc1, Bok, Thoc1, YDFJ, Pdxdc1, Cers2, Clcn4, Pdzk1, ZNF552, Cdc42ep5, Dclre1c, Fst, Pole, ZNF232, SFSB, Pex14, Ccs, Cavin2, Prl2c2, 9330210C06, Dab2, Supt16, Pdha1,
Pappa2, Cdyl2, SEPT7P2, Ccdc25, Scg2, Scaf11, SAR1, Cd53, Dhx37, DPB11, Trbv3, Cebpa, LOC100507033, Ifnab, Usp28, Npm1, Plekha5, Ugt2b34, C16ORF44, Cd79a, Samd7, Igf2bp3, Bmp2k, Plch2, Rian,
Epg5, Poldip3, Kynu, Arap1, Clcn5, Grk4, Prkx, Krtap20-21, Iqub, OS05G0391200, Pllp, Polr3a, 1700025L06Rik, Tlcd1, Fkbp11, B4galt3, Sdccag8, Cyria, Cuedc1, Zng1, Uqcr10, Nup155, Enah, Pvr, Intu,
Mylk, Slc26a10, Tra2b, CNTD2, Ccdc88a, Gulo, Atp2a2, Wdr82, Fam219a, Paics, Vdac2, Galt, Clec11a, Agtpbp1, Ythdf3, LOC683077, Atxn1, C77874, HCAR3, Idh2, Bptf, 1700062A02Rik, OS07G0169600, Cttnbp2nl, OS02G0528550,
Fank1, Fgfr1, Cdx2, Stil, Golm2, Tulp3, Josd2, Cox7c, Extl3, Rtkn, LP_1797, Hivep2, Prpsap1, Fbl, 9030622O22Rik, Thbs1, Prkar1b, LOC389203, Tmem186, Polr2e, RPL32P3, Fgf12, Ube2g2, Zcchc18, Synj2bp

Gene set: nrf1 22586274 liver lof mouse gpl4134 gse35124
Study: GSE35124
